Organism: Homo sapiens
Source: Enrichr library LINCS L1000 CRISPR KO Consensus Sigs
Set type: genes differentially expressed after knockdown, knockout, mutation or overexpression of the named gene
Resource: https://maayanlab.cloud/sigcom-lincs/#/Download

Up-regulated or higher (248):
ABCA5, ABCA8, ABHD6, ACAT2, ACSL5, ADH1B, AGR2, AKR7A2, ALDH4A1, ALG5, ANGPTL2, ANXA6, APOD, APRT, AQP3, ARHGEF12, ASPN, ASRGL1, ATP5F1D, ATP5F1E, ATP5IF1, ATP5ME, ATP7B, BANP, BCAS1,
BMI1, BMPR1A, BRCA1, BRD2, C1R, CBR3, CCL20, CCL21, CD300A, CDKN1B, CFB, CFH, CHST12, CLCA1, CLEC11A, CLIC5, CNIH1, COL10A1, COL14A1, COL6A2, COMP, COX8A, CRIP2, CRISPLD2, CRYM,
CTSK, CXCL14, CYBA, CYP1B1, CYP51A1, DACH1, DCN, DCXR, DEGS1, DES, DIMT1, DNAJC12, DPEP1, ECI2, ECM1, ECM2, EEF1A2, EIF4E2, ELK3, EMILIN1, EMP2, EMP3, ENPP1, ESR1, FABP1,
FADS1, FADS2, FAM171A1, FAP, FASN, FBLN1, FCGR3B, FKBP11, FLNC, FRZB, GAPDH, GAS1, GDF15, GGCT, GLB1L2, GLOD4, GNAS, GPX2, GRAMD1C, GREM1, GSTO1, HEPH, HMGB3, IDH2, IFI6,
IFIT1, IGF1, IL7R, ISG15, ISLR, ITPR3, KCND3, KDSR, KLF10, KRT2, KRT20, LACTB2, LAMP5, LCN2, LIMS1, LPAR1, LRRC15, LTBP3, LUM, LY6E, LZTFL1, MACROD1, MANSC1, MBP, MCUR1,
MDK, MFAP3L, MIF, MLF1, MMP1, MMP11, MMP19, MOXD1, MSLN, MX1, MX2, MXRA8, N4BP2L2, NAT1, NDUFB8, NPY1R, NR2F2, NUTF2, NVL, OLFM4, OSBPL8, OSR2, P4HA1, PBLD, PCCA,
PCOLCE, PDCD4, PDGFRA, PDGFRL, PDLIM2, PDLIM3, PDLIM5, PDZRN3, PHTF2, PIM1, PLA2G2A, PLAT, PLEKHA5, PLEKHF2, PLK1, PLN, PLTP, PLXNC1, PPP1R2, PSD3, PTK7, PTP4A2, PTX3, PUF60, QPRT,
RAMP1, REG1B, RGS10, RPS4Y1, RTN2, S100P, SCGB1D2, SCGB2A1, SCGB2A2, SCML1, SCUBE2, SDC1, SDS, SEC24A, SEMA4C, SEMA5A, SEPHS2, SERPINF1, SFRP4, SFXN3, SIGIRR, SLC19A2, SLC20A1, SLC29A2, SLC44A4,
SLC75A1, SLIT2, SMAD2, SORBS1, SPCS3, SPINK1, SPOCK1, SPON1, SPON2, SRGN, SRPX, STEAP1, STK10, TCIM, TCN1, TDG, TECR, TFF3, TGFB1I1, THBS1, THBS2, THY1, TIMP3, TM9SF3, TMC5,
TMEM160, TMSB15A, TNFAIP6, TOB1, TPPP3, TPSAB1, TPSB2, TRIM14, TRIM8, TRPM4, TSNAX, TUBA1A, TXN, TXNDC9, UCP2, UGCG, USP7, VDR, VPS13C, WDTC1, WWP1, XPNPEP1, ZCCHC24

Down-regulated or lower (242):
ABHD17B, ABLIM1, ACADL, ACTB, ADAM10, ADAMTS1, ADM, AHCYL1, AIM2, AKR1B10, ALOX5AP, ANXA1, ANXA3, APEX1, APOBEC3A, ARMCX2, ARNT2, ASAP1, ASPH, ATG5, AUTS2, BANK1, BCL2L2, BMP2, BPGM,
C1QA, CA2, CA9, CADM1, CALCRL, CAPRIN1, CAV2, CAVIN2, CCDC88A, CD40, CD79B, CD86, CDA, CDK14, CEACAM6, CHGB, CITED2, CLDN1, CLEC2D, CLIP4, CLU, CNOT4, COG5, COG7, COL1A2,
CORO1C, CPE, CRCT1, CRYAB, CSTA, CTNND1, CTSC, CTSS, CTSZ, CX3CL1, CXCL10, CXCL11, CXCL13, CXCL5, CXCL9, CYBB, CYP27B1, DAZAP2, DCBLD2, DEPP1, DNAJA3, DNMT3A, DSG3, EEF1AKMT3, EGR1,
EIF5, ELL2, ENPP2, EPAS1, ERAP2, EREG, ESM1, EXOC5, EZR, FABP7, FGD6, FGFBP1, FN1, FOLR1, FOXE1, FZD5, GAB2, GABRE, GABRP, GALNT14, GASK1B, GBP1, GBP2, GDI2, GJA1,
GLUL, GNA13, GPR18, GSTA1, GTF2I, HACD3, HHEX, HIPK3, HMGN3, HSP90AA1, HSP90AB1, HSPD1, ID3, IDO1, IGLL1, IL18, IL1RN, IL21R, IL32, IRF8, ITGA6, ITPR1, IVNS1ABP, KIF1B, KPNA4,
KRT13, KRT14, KRT15, KRT16, KRT17, KRT5, KRT6A, KRT7, KRT81, KYNU, LAMP3, LARP6, LASP1, LMO3, LMO4, LTA4H, LY6D, MAGEA3, MAGEA4, MAGEA6, MAL, MALL, MAP3K2, MAPK1, MET,
MICAL3, MMP12, MNDA, MPO, MYOF, NCK1, NLRP2, NMD3, NNT, NPR3, P3H2, PADI2, PCYOX1, PDE4B, PDE8B, PEA15, PEG10, PER1, PFKP, POLG2, PON3, PRKCH, PRNP, PRSS21, PTGER4,
PTHLH, PTK2, PTPRK, PVR, RAB3GAP2, RALB, RASSF2, RBM34, RCBTB2, REEP5, RELB, RFTN1, RGCC, RHCG, RHOB, RSL1D1, S100A2, SAV1, SCEL, SELENOT, SERPINB1, SERPINB2, SERPINB3, SERPINB4, SET,
SFRP1, SIRPA, SIRT3, SKAP2, SLC16A1, SLC2A5, SLC7A7, SMARCA1, SOX9, SPINT2, SPRR1A, SPRR1B, SPRR2B, SPRR3, SRSF1, STC2, STX11, TACSTD2, TARBP1, TFEC, TGFBR2, TLR4, TM4SF1, TMEM230, TMOD3,
TMPRSS11E, TNFSF10, TNFSF4, TNNC1, TPD52L1, TPM4, TRAM1, TRIM22, TTN, UBA6, UBE2H, USP34, UTRN, XCL1, YWHAH, ZBED2, ZNF117

Gene set: RUBCNL
